CRCGN015_MCF10A_48H:O16
Homo sapiens, Harmonizome dataset Carcinogenome Chemical Perturbation Carcinogenicity Signatures

5-nitroacenaphthene 98.4 um perturbation at 48 h in MCF10A (Carcinogenome)

Set type: small molecule perturbation
Association: gene-small molecule perturbation associations by differential expression of gene following small molecule perturbation
Measurement: gene expression by L1000 assay

Increased expression (26):
ABHD4, WIF1, ST6GALNAC2, INTS3, MACF1, LRP10, KIF3B, MYH9, GDPD5, RAB11FIP2, SLC12A2, TSC1, HSPB1, HLA-DRA, MYO6, SYNGAP1, MYL9, HLA-DRB1, CTSA, VAT1, FGF9, EBI3, CAVIN2, DNAJB2, SPRR1B,
GRN

Decreased expression (19):
- NPDC1 (neural proliferation, differentiation and control 1)
- NCK1 (NCK adaptor protein 1)
- RNASE7 (ribonuclease A family member 7)
- MELK (maternal embryonic leucine zipper kinase)
- UBR7 (ubiquitin protein ligase E3 component n-recognin 7)
- RPN1 (ribophorin I)
- SPAG7 (sperm associated antigen 7)
- TSEN34 (tRNA splicing endonuclease subunit 34)
- HPRT1 (hypoxanthine phosphoribosyltransferase 1)
- FAF1 (Fas associated factor 1)
- TCEAL4 (transcription elongation factor A like 4)
- TEX10 (testis expressed 10)
- NANS (N-acetylneuraminate synthase)
- CCP110 (centriolar coiled-coil protein 110)
- SLC35G2 (solute carrier family 35 member G2)
- UBE2C (ubiquitin conjugating enzyme E2 C)
- THAP1 (THAP domain containing 1)
- PLOD2 (procollagen-lysine,2-oxoglutarate 5-dioxygenase 2)
- PUS7 (pseudouridine synthase 7)
